chlorprothixene
Homo sapiens, DSigDB

Evidence: expression signature from Connectivity Map microarrays

Down in MCF7 cells (1):
RCC1

Up in MCF7 cells (63):
- H3C2 (H3 clustered histone 2)
- KLF6 (KLF transcription factor 6)
- H4C9 (H4 clustered histone 9)
- GDF15 (growth differentiation factor 15)
- H3C4 (H3 clustered histone 4)
- AKIP1 (A-kinase interacting protein 1)
- KLF10 (KLF transcription factor 10)
- H4C5 (H4 clustered histone 5)
- JUN (Jun proto-oncogene, AP-1 transcription factor subunit)
- DDIT4 (DNA damage inducible transcript 4)
- H3C7 (H3 clustered histone 7)
- H4C6 (H4 clustered histone 6)
- H4C15 (H4 clustered histone 15)
- IFIT2 (interferon induced protein with tetratricopeptide repeats 2)
- H3C8 (H3 clustered histone 8)
- FOS (Fos proto-oncogene, AP-1 transcription factor subunit)
- H3C1 (H3 clustered histone 1)
- H4C2 (H4 clustered histone 2)
- H4C8 (H4 clustered histone 8)
- H4C14 (H4 clustered histone 14)
- H4C4 (H4 clustered histone 4)
- OASL (2'-5'-oligoadenylate synthetase like)
- H3C3 (H3 clustered histone 3)
- H3C6 (H3 clustered histone 6)
- NFIL3 (nuclear factor, interleukin 3 regulated)
- H3C10 (H3 clustered histone 10)
- H4C12 (H4 clustered histone 12)
- BHLHE40 (basic helix-loop-helix family member e40)
- LPIN1 (lipin 1)
- H2AC7 (H2A clustered histone 7)
- DDX60 (DExD/H-box helicase 60)
- TNFAIP3 (TNF alpha induced protein 3)
- VEGFA (vascular endothelial growth factor A)
- SAT1 (spermidine/spermine N1-acetyltransferase 1)
- KLF2 (KLF transcription factor 2)
- IRF1 (interferon regulatory factor 1)
- MAFF (MAF bZIP transcription factor F)
- H4C13 (H4 clustered histone 13)
- IFIT1 (interferon induced protein with tetratricopeptide repeats 1)
- SLC7A11 (solute carrier family 7 member 11)
- H4C3 (H4 clustered histone 3)
- H3C12 (H3 clustered histone 12)
- KLHL24 (kelch like family member 24)
- PMAIP1 (phorbol-12-myristate-13-acetate-induced protein 1)
- EGR1 (early growth response 1)
- ZFP36 (ZFP36 zinc finger CCCH-type)
- RND1 (Rho family GTPase 1)
- PHLDA1 (pleckstrin homology like domain family A member 1)
- NUAK2 (NUAK family kinase 2)
- IER2 (immediate early response 2)
- DNAJB9 (DnaJ heat shock protein family (Hsp40) member B9)
- H4C16 (H4 histone 16)
- DUSP1 (dual specificity phosphatase 1)
- ATF3 (activating transcription factor 3)
- H4C11 (H4 clustered histone 11)
- INSIG1 (insulin induced gene 1)
- DDIT3 (DNA damage inducible transcript 3)
- RIGI (RNA sensor RIG-I)
- H3C11 (H3 clustered histone 11)
- HERPUD1 (homocysteine inducible ER protein with ubiquitin like domain 1)
- GADD45A (growth arrest and DNA damage inducible alpha)
- NR4A1 (nuclear receptor subfamily 4 group A member 1)
- H4C1 (H4 clustered histone 1)

Down in PC3 cells (58):
NUCKS1, PSMD11, PER2, OPA1, DIDO1, FKTN, DLEU2, WDR43, ADK, SNORD45B, ALMS1, TMEM168, CDC7, ABCC10, SP140L, IRS1, CFDP1, ZNF184, RPL14, NPEPPS, EPS15L1, CYP1B1, MAP2K6, PDCD6, GAS2L1,
PIAS1, SMARCA2, H3-3A, EEF1D, LARS2, GRSF1, RNASEH2B, CCNE2, SNORD45C, ID2B, RABGGTB, SAXO6, NFATC2IP, PLPP3, HELLS, ITPR1, CA12, LETM1, NUP42, HAUS3, AGTPBP1, EEF1E1, CCP110, NUBPL, ID2,
SSX2IP, SNORD45A, HOXA10, DLEU2L, TCF3, S100PBP, ENGASE, NBEA

Up in PC3 cells (71):
CCNG2, FKBP1A, HSPA6, MT1F, PLOD2, GRB10, ATF3, MET, KLHL24, HMGCS1, BCL2L1, PDIA4, ZC3HAV1, PHLDA1, APP, C1orf116, AMIGO2, CDKN1A, WIPI1, DNAJB9, PTP4A1, SNAP23, HSPA5, CXCL8, RGS4,
SLC16A1, GPRC5A, DDIT3, IRF9, ASNS, CALB1, MX1, MIR4680, CLIC4, YWHAE, DUSP5, TGFB2, IFIT2, GADD45B, HYOU1, IFIT1, S100P, SEC23A, SQSTM1, CANX, PDCD4, CCN1, GDF15, MT1X, LRRD1,
SPAG9, CALR, PPP1R15A, DDIT4, QKI, HERPUD1, OASL, PLAUR, CDK2AP2, PMAIP1, GK, IL33R, NUPR1, CTH, CXCL2, PSEN1, SERPINE1, TMED2, SEL1L, DUSP1, CYP51A1
